# CPC004 HCC515 6H-amcinonide-10.0

Organism: Homo sapiens
Source: Enrichr library LINCS L1000 Chem Pert
Set type: genes differentially expressed after treatment with a drug or compound
Resource: https://clue.io/

Up-regulated or higher (36):
ADRA2A, ADRA2B, ALDH3B1, AMT, AMZ2, ANK2, AP3S2, ATP6V0C, BCAP29, BTBD2, CENPS, COL18A1, COPZ2, CYTH1, DOCK9, ECD, FAH, GJB5, GOLGB1, GPX1, HTR2C, IFT81, IGF2R, IMPDH1, KANSL1L,
KRTAP9-9, KSR1, LAP3, LGI1, ORC1, PDGFA, PREPL, TIPARP, TOX4, TRIM13, TSPAN6

Down-regulated or lower (43):
AASS, ABCA5, ADAMTS9, AKR1B1, ANKRA2, ARPC2, ATP9A, BNC2, CALU, CARMIL1, CCHCR1, CDHR1, CFAP68, COMT, CPS1, CRHR1, CUL4B, DNAI2, ERLIN1, FBXO9, FDFT1, GATA3, GMNN, GYG2, HOMER2,
IDUA, ITCH, ITGB2, JMJD7, KAZALD1, NOX4, NRCAM, PNMA2, POLD4, POLE2, RAC2, RACK1, TCERG1, TFAP2A, TLCD3A, UBE2L6, WASHC3, XBP1
